Gene set: DYRK2
Species: Homo sapiens
Database: Harmonizome dataset CM4AI KOLF21J CRISPRi Gene Perturbation Atlas
Description: dual-specificity tyrosine-(Y)-phosphorylation regulated kinase 2. DYRK2 belongs to a family of protein kinases whose members are presumed to be involved in cellular growth and/or development. The family is defined by structural similarity of their kinase domains and their capability to autophosphorylate on tyrosine residues. DYRK2 has demonstrated tyrosine autophosphorylation and catalyzed phosphorylation of histones H3 and H2B in vitro. Two isoforms of DYRK2 have been isolated. The predominant isoform, isoform 1, lacks a 5' terminal insert. [provided by RefSeq, Jul 2008] (NCBI Entrez Gene Database, 8445)
Set type: gene perturbation
Association: gene-gene perturbation associations by differential expression of gene A following perturbation of gene B
Measurement: gene expression by RNA-seq

Increased expression (242):
DNASE1L2, TNFSF18, KCNRG, TRIM77, SPRR1B, TRPV6, SFTPB, NOTUM, LCN15, RGPD1, RGPD3, ASPA, RSPO3, OR2A42, UGT1A8, ADAMTS15, PNMA5, RIMBP2, PCDHGB3, KCNJ9, CEP295NL, LILRB5, MSC, CD69, CRX,
WFDC11, NFE2, PITX1, AMPD1, MAGEC3, GALNT5, LPA, MYOZ2, RP1, IL37, NPR3, STAP1, ACVRL1, OCSTAMP, TMEM89, SOWAHB, MYEOV, TRPC5OS, CLEC14A, RPEL1, OIT3, ABCA4, TMEM215, LOC124903233, C3AR1,
ST6GALNAC2, PNLIPRP2, TMIGD1, MLN, FOXN4, OR52E6, LY6K, ARMCX5-GPRASP2, PRG4, PTH1R, DEFB108B, LOC124903372, SMIM43, UBE2L5, H2BW2, GARIN1A, DIPK1C, CCDC190, CBLIF, NIBAN3, SQOR, TAS1R1, PLD4, HBA2, CDK5RAP3,
NDRG1, CFAP74, MYBPHL, SLC6A3, FGD2, SCN2B, BTN1A1, TMEM176B, LOC122455340, ACTL10, MS4A13, CDSN, KCNT1, REC114, DMBX1, CBLN3, CLEC3A, EDAR, MAGEB1, PCDHA6, FABP1, MMP12, NFKBID, GPR142, CPA2,
SERPINB8, SLC6A17, OR1M1, F11, KRT222, GAS2L2, EBLN1, LAMB3, LCT, LCNL1, MR1, PALMD, KRT3, TRIM50, NAT2, RBBP8NL, SIGLEC16, GPR61, SIGLEC11, SLC38A8, CLEC9A, BCL2L15, PSG3, SH2D1B, TAAR1,
KLK6, LRRC25, COL17A1, TEKT2, VWA7, ALDH3A1, STAB1, CARD9, LRRC31, ACTR3C, EPO, NAA11, ANKRD2, AMER2, SLC51B, SLC36A2, ZNF831, AMER3, ZNF534, FKBP1C, DBX1, ANGPTL5, ADAM29, HEPN1, TSPAN32,
LYZL2, LMX1A, EIF3CL, ITGAM, PSMA8, ACSM1, CMPK2, CCDC28B, F2RL2, SLC16A6, C11orf42, MEIS3, HIGD1A, MICOS10, MICALL2, SRXN1, UIMC1, BTN3A3, RETREG1, MED13, B3GAT1, PPP1R12A, MSI2, FRMD6, DHX15,
PRTFDC1, SAMSN1, ZNF587B, NLRC5, PIAS1, PPP4R3A, NR1H2, P3H4, ISY1, DEGS2, PLXNB2, RSBN1L, ZNF106, SMN1, SCAND1, PRMT2IP, DMXL2, FAM186A, FGF9, TEPSIN, UMAD1, FUNDC2, FBXO34, XXYLT1, GLYR1,
RABGAP1, RBM22, COLEC11, FBXO46, PIP4K2C, HDAC4, GOLPH3L, TGS1, TMEM167B, TMEM233, GEMIN7, ALS2, HSD17B3, PAX7, STARD8, ACTL6B, CAMK1G, LSMEM2, SPDYE17, SLC34A2, MEDAG, OSCAR, AGL, DPP8, SUCLG1,
RBM41, SEMA4F, IKBIP, PPAT, DTWD2, CTCF, JAM3, DCP2, GLIPR1, DENND1A, CSGALNACT1, FAM20B, PHOSPHO2, LPAR1, FAM20C, TSPAN17, PCSK7

Decreased expression (130):
SLC6A4, ID4, ABCG8, SOWAHD, CYP2R1, RAD21L1, RGS11, NQO1, ANKRD61, CPLX1, GOLGA6L4, OR2A5, RALA, KISS1R, ASAH1, LRRC74B, ASB12, LHX6, GJA5, IER5L, BDKRB2, PCP2, KIAA2012, CCDC170, RAB33A,
HEPHL1, RPS21-DT, TMT1B, ADAP1, BCL2L12, PPP1R14C, C2orf72, KIF1C-AS1, TMPRSS7, ACP4, ADGRG1, OXT, SLC2A2, WFDC3, UBE2T, PDLIM2, TMEM87A, SLC16A3, IDS, MPP3, FSIP2, STX18, NRN1L, USP35, EEF1B2,
MYCT1, VWCE, UTF1, CHAC1, ACADS, PP2D1, PEF1, RAB40C, ATP5F1A, KREMEN1, UFSP1, IL4I1, MTOR, BATF2, SCT, COL8A2, PCED1A, VILL, GALNT16, FOXL2NB, YIF1B, DNASE2, SYT7, TEX2, LTV1,
C11orf71, ADAMTS16, TMEM109, SLCO1B1, RPL5, PTGES3L, SYNM, GBA2, LYSMD1, PEBP4, NPIPB7, RPL15, NT5C, ZNF138, HOGA1, KLHDC8A, MADCAM1, C19orf12, CDHR1, VPS26C, BAIAP2, GRM7, ZFP36L2, DCPH1, PSTPIP2,
WDFY1, ZNF347, TRIM28, EIF5A2, IDH2, MLST8, KAT7, BRIX1, ZBTB47, GRIP1, SRI, U2AF2, BCS1L, TANGO2, MAP2K5, LGALS3, KPNA3, PVALB, CCDC134, ACACB, CTNNA3, TGFB1I1, CCAR2, GNAI3, SLC33A1,
OXA1L, ELMO3, AIMP2, MRPL32, AP1B1
